Organism: Homo sapiens
Source: Enrichr library HDSigDB Human 2021
Set type: gene signatures collected for Huntington's disease research
Resource: https://www.hdinhd.org/

Genes (305):
ABI3BP, ACTB, ACTN2, ACVR1C, ACVRL1, ADAMTS3, ADCY5, ADORA2A, ADRA2C, ALDH1A1, ANKRD63, AREL1, ARHGAP10, ARHGEF10L, ARHGEF39, ARL4D, ASIC4, ASPA, ASPNAT, ATP2B1, AVPI1, BAIAP2, BCR, BOK, C1QTNF4,
C1QTNF5, C8orf44-SGK3, CA11, CA2, CACNA2D3, CAMK4, CAP1, CBR3, CBS, CCDC187, CCDC85B, CCDC88C, CCM2, CD4, CDK19, CHCHD10, CHRM4, CIART, CKB, CLDN11, CLEC12A, CLSPN, CNR1, CNTNAP3, CNTNAP3B,
CNTNAP3C, COL11A2, COX8A, CPLX1, CPNE9, CSRP1, DBNDD2, DBP, DDIT4L, DDX11, DDX11L8, DDX12P, DESI1, DLGAP3, DLX6, DMKN, DRD1, DRD2, DUSP1, EGR2, EGR4, ELAPOR1, EPHA8, ERBIN, FA2H,
FAM110B, FAM184B, FBXL16, FGF3, FGFR2, FHIP2B, FOXP1, FTH1, GABRD, GATM, GDPD5, GIPC2, GIT1, GLUL, GNG7, GPR139, GPR6, GPR83, GPR88, GPRIN3, GPX6, GRIN2C, GRM3, GRM4, GSG1L,
HAPLN2, HBA1, HBA2, HBB, HBD, HIPK4, HLF, HMBS, HPCA, HRH3, HTRA1, ID4, IDO1, IER5, IER5L, IGHM, IGSF9, IL33, INF2, INPP5J, ITGA5, ITPR1, JCAD, JUNB, KAZN,
KCNAB1, KCNAB3, KCNH4, KCNIP2, KCNJ4, KCNK1, KCNK13, KCNQ5, KCNT1, KCTD1, KCTD17, KDM3A, KDM4B, KIF17, KLF9, KLK6, KRT10, KRT9, LGI2, LINGO3, LITAF, LMO2, LRRC10B, LRRK2, LYNX1,
LYNX1-SLURP2, LZTS3, MAFA, MAL, MAP6D1, MAP7, MAPK4, MBP, MCAM, MEIS2, MFRP, MGAT4B, MGLL, MT1X, MT2A, MTCL1, MXD1, MXI1, MYO18A, N4BP3, NDN, NDRG4, NEAT1, NEFM, NETO2,
NEXN, NGEF, NPAS2, NPAS4, NPY, OSBPL3, PANTR1, PAPLN, PCP4, PCP4L1, PDE10A, PDE1B, PDE7B, PDE8A, PDLIM2, PDP1, PDYN, PDZD2, PENK, PHACTR1, PIM3, PLK5, PLLP, PMEPA1, PMP22,
POU3F1, PPP1CA, PPP1CC, PPP1R12C, PPP1R16B, PPP1R1A, PPP1R1B, PPP1R9B, PPP3CA, PPP4R4, PRKCB, PRKCH, PRR18, PSD, PTCH2, PTPN5, PTPN7, PTPRVP, QDPR, RAP1GAP, RAPGEF4, RARB, RASD2, RASGRP2, RASL10B,
RASSF3, RBCK1, RBP4, REM2, RGS11, RGS4, RGS9, RHOBTB2, RHOG, RNF207, RPL18A, RPS19, RPS6KA4, RXRG, RYR1, SACK1D, SBSN, SCARA3, SCN4B, SEC14L1, SEC14L3, SEMA5B, SERPINA9, SERPINB1, SGK1,
SGK3, SH2D5, SH3RF2, SHANK3, SHB, SLAIN1, SLC24A2, SLC35D3, SLC4A11, SLMAP, SMG5, SMPD3, SNX25, SPRY2, SRRT, SSBP4, STAC2, STARD10, STRIP2, STRN, SUN2, SYNDIG1L, SYT12, SYT2, SYT6,
TBC1D8, TCF7, TESC, TGFA, THBS4, THEM6, TMEM200B, TMOD1, TMPRSS6, TPM2, TRIM59, TRNP1, TSLIG3C, TSPAN2, TTYH1, UGT8, UPB1, UQCRQ, USP2, USP28, VRK1, VWA7, WFS1, WIPF3, WNK4,
WNT8B, ZFPM1, ZFYVE28, ZNF180, ZSWIM6

Set: Genes Down-Regulated In HdhQ150 Vs WT Mice GSE139847
Study: GSE139847
